Organism: Homo sapiens
Source: Harmonizome dataset CM4AI KOLF21J CRISPRi Gene Perturbation Atlas
Set type: gene perturbation
Association: gene-gene perturbation associations by differential expression of gene A following perturbation of gene B
Measurement: gene expression by RNA-seq

Increased expression (50):
TNC, KCTD11, METTL27, RNASE12, ZNF816, FBXW9, B9D2, SLC25A45, SLC19A1, MCM4, TBX19, DCDC2, TUBB4B, SOX10, PCDHB2, ALK, FHIP2B, NSG2, STX19, WDR64, CTNNBL1, SPDYE17, LEF1, SLC22A25, POU2AF3,
MAPK1IP1L, TRDN, KLF9, FBP2, IL11, IGSF10, GLDN, MEIS2, MSMB, UFSP2, HGH1, ZFP36, KLRB1, RHEBL1, NBR1, WFDC10B, MPZ, SMCO2, BFSP1, SPACA9, DCLK2, SPDYE16, MAN2A2, CXCL14, UBN2

Decreased expression (44):
- POMT1 (protein O-mannosyltransferase 1)
- SP2 (Sp2 transcription factor)
- GMPPA (GDP-mannose pyrophosphorylase A)
- GAS6 (growth arrest specific 6)
- GALR1 (galanin receptor 1)
- RMND5B (required for meiotic nuclear division 5 homolog B)
- BTBD8 (BTB domain containing 8)
- COL4A3 (collagen type IV alpha 3 chain)
- DAPK2 (death associated protein kinase 2)
- TBC1D12 (TBC1 domain family member 12)
- SEPTIN1 (septin 1)
- NKX1-2 (NK1 homeobox 2)
- TAFA4 (TAFA chemokine like family member 4)
- LHFPL3 (LHFPL tetraspan subfamily member 3)
- MARS2 (methionyl-tRNA synthetase 2, mitochondrial)
- IL1RAPL1 (interleukin 1 receptor accessory protein like 1)
- CDX4 (caudal type homeobox 4)
- CLDN6 (claudin 6)
- STUM (stum, mechanosensory transduction mediator homolog)
- TMOD2 (tropomodulin 2)
- CDK2 (cyclin dependent kinase 2)
- SELENOM (selenoprotein M)
- RAB30 (RAB30, member RAS oncogene family)
- C10orf143 (chromosome 10 open reading frame 143)
- CEP164 (centrosomal protein 164)
- MTERF4 (mitochondrial transcription termination factor 4)
- SYN1 (synapsin I)
- SLC25A53 (solute carrier family 25 member 53)
- SNCG (synuclein gamma)
- EPCAM (epithelial cell adhesion molecule)
- SLC22A5 (solute carrier family 22 member 5)
- BIVM (basic, immunoglobulin-like variable motif containing)
- WDR24 (WD repeat domain 24)
- FAHD1 (FAH domain containing oxaloacetate decarboxylase 1)
- GLI4 (GLI family zinc finger 4)
- TRIM9 (tripartite motif containing 9)
- ALKBH3 (alkB homolog 3, alpha-ketoglutarate dependent dioxygenase)
- PWWP2B (PWWP domain containing 2B)
- PLEKHH3 (pleckstrin homology, MyTH4 and FERM domain containing H3)
- ARF1 (ARF GTPase 1)
- NELFA (negative elongation factor complex member A)
- PUS10 (pseudouridine synthase 10)
- HERC5 (HECT and RLD domain containing E3 ubiquitin protein ligase 5)
- PPP1CC (protein phosphatase 1 catalytic subunit gamma)

Gene list: NUDC
nudC nuclear distribution protein. This gene encodes a nuclear distribution protein that plays an essential role in mitosis and cytokinesis. The encoded protein is involved in spindle formation during mitosis and in microtubule organization during cytokinesis. Pseudogenes of this gene are found on chromosome 2. [provided by RefSeq, Feb 2012] (NCBI Entrez Gene Database, 10726)
